Gene list: Larotrectinib sulfate_NCI-H23
Species: Homo sapiens
Database: Harmonizome dataset Tahoe Therapeutics Tahoe 100M Perturbation Atlas
Description: Larotrectinib sulfate perturbation in NCI-H23 cell line (Tahoe Therapeutics)
Set type: drug perturbation
Association: gene-drug perturbation associations by differential expression of gene following drug perturbation
Measurement: gene expression by RNA-seq

Increased expression (100):
- TXNRD1 (thioredoxin reductase 1)
- HSP90AB1 (heat shock protein 90 alpha family class B member 1)
- PABPC1 (poly(A) binding protein cytoplasmic 1)
- KTN1 (kinectin 1)
- TFPI2 (tissue factor pathway inhibitor 2)
- ERRFI1 (ERBB receptor feedback inhibitor 1)
- RTN4 (reticulon 4)
- NPM1 (nucleophosmin 1)
- STAT1 (signal transducer and activator of transcription 1)
- KPNA4 (karyopherin subunit alpha 4)
- TRIO (trio Rho guanine nucleotide exchange factor)
- MARCHF4 (membrane associated ring-CH-type finger 4)
- HSPA8 (heat shock protein family A (Hsp70) member 8)
- PRKDC (protein kinase, DNA-activated, catalytic subunit)
- PHIP (PHIP subunit of CUL4-Ring ligase complex)
- MKI67 (marker of proliferation Ki-67)
- BNIP3L (BCL2 interacting protein 3 like)
- RPS3 (ribosomal protein S3)
- TOP2A (DNA topoisomerase II alpha)
- SLC2A3 (solute carrier family 2 member 3)
- PPP3CA (protein phosphatase 3 catalytic subunit alpha)
- NCKAP1 (NCK associated protein 1)
- NIPBL (NIPBL cohesin loading factor)
- RB1CC1 (RB1 inducible coiled-coil 1)
- TPM3 (tropomyosin 3)
- ARID2 (AT-rich interaction domain 2)
- KDM3A (lysine demethylase 3A)
- ANXA5 (annexin A5)
- ELL2 (elongation factor for RNA polymerase II 2)
- EEF1A1 (eukaryotic translation elongation factor 1 alpha 1)
- RASAL2 (RAS protein activator like 2)
- ZFR (zinc finger RNA binding protein)
- ITGA2 (integrin subunit alpha 2)
- KIF5B (kinesin family member 5B)
- SET (SET nuclear proto-oncogene)
- DYNC1H1 (dynein cytoplasmic 1 heavy chain 1)
- TMEM41B (transmembrane protein 41B)
- TRIP12 (thyroid hormone receptor interactor 12)
- IPO7 (importin 7)
- TAX1BP1 (Tax1 binding protein 1)
- KMT2C (lysine methyltransferase 2C)
- PPME1 (protein phosphatase methylesterase 1)
- DCBLD2 (discoidin, CUB and LCCL domain containing 2)
- RNF145 (ring finger protein 145)
- GRAMD1B (GRAM domain containing 1B)
- KLF7 (KLF transcription factor 7)
- DLGAP5 (DLG associated protein 5)
- EIF3A (eukaryotic translation initiation factor 3 subunit A)
- HNRNPA2B1 (heterogeneous nuclear ribonucleoprotein A2/B1)
- JMJD1C (jumonji domain containing 1C)
- PCBP2 (poly(rC) binding protein 2)
- AKT3 (AKT serine/threonine kinase 3)
- OGA (O-GlcNAcase)
- ETS1 (ETS proto-oncogene 1, transcription factor)
- KDM7A (lysine demethylase 7A)
- XPO1 (exportin 1)
- TOP2B (DNA topoisomerase II beta)
- GATAD2B (GATA zinc finger domain containing 2B)
- PGK1 (phosphoglycerate kinase 1)
- ANO6 (anoctamin 6)
- ADAM17 (ADAM metallopeptidase domain 17)
- ZNF292 (zinc finger protein 292)
- RUSC2 (RUN and SH3 domain containing 2)
- CALM2 (calmodulin 2)
- HSPD1 (heat shock protein family D (Hsp60) member 1)
- PPFIA1 (PPFI scaffold protein A1)
- BIRC2 (baculoviral IAP repeat containing 2)
- DENR (density regulated re-initiation and release factor)
- SRGAP1 (SLIT-ROBO Rho GTPase activating protein 1)
- EIF4G2 (eukaryotic translation initiation factor 4 gamma 2)
- GOLGA4 (golgin A4)
- BZW1 (basic leucine zipper and W2 domains 1)
- EEF1G (eukaryotic translation elongation factor 1 gamma)
- LATS2 (large tumor suppressor kinase 2)
- MDM2 (MDM2 proto-oncogene)
- SMURF2 (SMAD specific E3 ubiquitin protein ligase 2)
- CENPF (centromere protein F)
- ADAM9 (ADAM metallopeptidase domain 9)
- SINHCAF (SIN3-HDAC complex associated factor)
- RNF38 (ring finger protein 38)
- CSDE1 (cold shock domain containing E1)
- SQSTM1 (sequestosome 1)
- TAB2 (TGF-beta activated kinase 1 (MAP3K7) binding protein 2)
- SMAP1 (small ArfGAP 1)
- YWHAZ (tyrosine 3-monooxygenase/tryptophan 5-monooxygenase activation protein zeta)
- RUNX1 (RUNX family transcription factor 1)
- COG5 (component of oligomeric golgi complex 5)
- NCAPD2 (non-SMC condensin I complex subunit D2)
- EIF4B (eukaryotic translation initiation factor 4B)
- MNAT1 (MNAT1 component of CDK activating kinase)
- CTTNBP2NL (CTTNBP2 N-terminal like)
- CLTC (clathrin heavy chain)
- SF3B1 (splicing factor 3b subunit 1)
- PNN (pinin, desmosome associated protein)
- TPR (translocated promoter region, nuclear basket protein)
- SNRNP200 (small nuclear ribonucleoprotein U5 subunit 200)
- POLR2A (RNA polymerase II subunit A)
- UBC (ubiquitin C)
- PLCB4 (phospholipase C beta 4)
- MAP3K14 (mitogen-activated protein kinase kinase kinase 14)

Decreased expression (100):
ITPR2, GAPDH, RAD51B, MTHFD1L, TMSB10, MCL1, PDE10A, AFF3, SCD, AEBP2, ZCCHC7, TANC2, OSMR, AGAP1, KCNMA1, PDE4D, SHANK2, ATXN1, PITPNC1, NCOA7, VCL, RYR3, PRH1, TAS2R14, HLA-B,
ERO1A, SAMD4A, HMGA2, INTS6, WNT2B, EIF4G3, PYGL, MDGA2, PHLDB2, EGFR, NF1, THSD4, IMMP2L, RNF213, RIMS2, EGR1, USP34, NABP1, ATRX, EML4, GNB1, ASAP1, PTPRN2, PRELID2, DIAPH2,
LRPPRC, CSGALNACT1, PRKCE, CUX1, IFI6, WWOX, E2F3, PDLIM5, HNRNPC, PPP1R10, HERC4, NLGN1, ATG7, SHC1, ERC1, MT2A, TRMT11, TPM4, CACNA1A, MARCKS, WWTR1, GPATCH2L, CDK12, NEK10, FARS2,
DOCK5, FMNL2, TBC1D22A, RAB7A, EHBP1, CACNA2D1, FNDC3B, KCNQ5, TPM2, MBD5, HELZ2, FAF1, BPTF, LOXL2, FMN1, GNAS, PATJ, IER3, SCFD2, EPAS1, PARP14, UBE2E2, CPNE1, ETV6, LPP
